# BD-85-VR28_0.1uM

Organism: Homo sapiens
Source: Harmonizome dataset NIBR DRUG-seq U2OS MoA Box Gene Expression Profiles
Set type: drug perturbation
Association: gene-drug perturbation associations by differential expression of gene following drug perturbation
Measurement: gene expression by RNA-seq

Dose=0.1uM, (2S)-2-[[3-(4-methylphenyl)imidazo[1,2-a]pyrazin-8-yl]amino]-3-pyridin-3-ylpropan-1-ol (Novartis, 145945971)

Increased expression (3):
MYL6, TZMP1, VIM

Link: https://pubchem.ncbi.nlm.nih.gov/compound/145945971
